Silenced gene: CBFA2T3
Species: Homo sapiens
Database: CM4AI KOLF21J CRISPRi Gene Perturbation Atlas, Harmonizome

Up-regulated genes (228):
HEMK2, KIF12, ZNF285, MAPK12, MAGEA2, CABP7, RPE65, LIPH, CELA3A, EFCAB14, GRK5, RAD21L1, EPCIP, NUDT18, NLRP5, BDKRB2, RNF214, OR1R1, SERPINB10, ZBED6, ACRBP, CSNK2A2IP, PTAR1, C3orf38, ABCA8,
PTP4A2, ERFL, LOC107986837, INHBE, ZNF727, UTS2B, P2RY13, OR56A3, OR52N2, KCNA2, TMEM156, SLC46A3, CYSRT1, ASB10, ELFN2, CLC, IL11RA, SUN1, CD14, SLC7A9, ANXA1, TIMD4, H3-7, NR4A2, PKDREJ,
WFDC11, MMP3, PLEK2, TPPP3, OOSP3, C5orf46, ANGPTL8, POPDC3, PCCA, EXTL1, HKDC1, GNLY, CCDC38, ZNF595, PIPOX, GGT5, RPAP2, CFP, MOV10L1, OR1A2, HES7, ALDH3B1, TNFAIP3, PRDM1, ARR3,
RBM5, FSHR, RS1, COASY, SPAG8, TP53AIP1, BCL2L11, CACUL1, FAM186A, LRRC61, APLNR, TLDC2, SGCG, NRROS, ADGRA2, PHF24, SPMAP2L, SIX2, LMOD2, RNASE11, ECM1, SCARB2, ACSM5, DAPL1, TRPC7,
ZNF705A, GALNT9, FXYD2, MPPED1, TMEM150B, PARG, DNAAF1, TBC1D3L, MS4A4A, PLIN4, SLC26A9, TSPAN19, NAGLU, MRPL18, DLX6, ATP5MGL, GUCD1, CXorf65, NDST4, CEP162, PRODH2, GYPB, LAMP3, OR14A2, APOD,
TMEM132C, MKRN3, IDI2, TMPRSS15, PLIN1, NPC1L1, TNIP3, VAX2, NCOA3, TCEAL2, GJB3, TRPV6, RHAG, SLC25A45, DISP2, FAM25G, C8orf48, IL22RA1, ARHGAP35, TSKS, OBI1, UBIAD1, SLC5A7, ZNF674, SYTL4,
DAO, FAXC, NSG2, ALAS2, HTR3C, NTRK2, MORN5, SUSD6, PRRT1B, KLHL33, C16orf54, GATA1, VWC2L, NR1I2, PSME3IP1, PYCR2, TRIM55, AMIGO3, KRT27, TBC1D28, CPHXL, PPP1R3A, HUS1B, GMNC, GLYATL3,
FMOD, RGPD4, ANGPTL5, SOHLH1, SRL, MYOM3, CEP295NL, LRRC25, STARD6, BTBD19, WNT2, CYSLTR1, SHMT2, DDN, RETREG3, FAM228A, CHRNA1, MOG, WDR64, SIM2, NPSR1, TAS2R50, TCAF2, RAF1, OSGIN1,
GATA4, DGAT2L6, PREPL, TMA7, PDK4, VWA3B, LOC124905976, LMAN1L, FOXB2, GPR132, SMAD9, TAX1BP1, KLRK1, GARIN1A, DGCR6, UTS2, MAP3K12, TTLL13, SPHK1, KCNJ16, FOXN4, CFAP157, HECTD3, P2RX2, SNCA,
NUTM2F, GCNT7, SLC24A5
